# JLK-6

Organism: Homo sapiens
Source: Enrichr library LINCS L1000 Chem Pert Consensus Sigs
Set type: genes differentially expressed after treatment with a drug or compound
Resource: https://maayanlab.cloud/sigcom-lincs/#/Download

Up-regulated or higher (245):
HSPA4L, PLD3, ATP2B1, KCMF1, ANKRD12, PSME4, HSPA9, CYP24A1, VPS4B, GCLM, GPX2, CSRP1, UGDH, ELOVL4, DLK1, RAP2B, CTSB, EMC3, PSMD2, PSMD14, CHST7, SERPINB9, KDM3A, MICB, CCDC86,
TDP2, ATF3, SCG5, TMEM147, GCLC, DCHS1, IFNAR1, CSTB, PDGFA, BCAT1, MAFG, KRT1, NXT2, KIF14, LCK, NPTX2, RPN2, KRT81, RAB5IF, FGG, PIR, S100A8, PHLDA3, FOXF2, RND3,
LHFPL2, ADA, HTATIP2, RND1, DNAJB1, GABRP, IFRD1, RAB6A, EMP2, NRIP3, AKR1B10, PLIN2, CITED1, DUSP5, CEBPZ, TXNL1, CYP1A1, FCGR3B, HIC2, NTS, FSD1, RAB3B, EIF5, CTH, CHAC1,
SLC7A11, NR0B1, MCAM, COQ10B, MMP7, CDO1, TP63, IRF8, ECM1, SERPINB5, IER5, CD44, S100P, CHMP4A, DNAJA1, GATAD2A, KRT2, SSB, FUS, CEBPB, NFATC3, DDIT3, ALDH3A1, AKR1C2, BAALC,
ANXA2, CHORDC1, CRABP2, POR, MT1M, DUSP14, BASP1, MMP3, RADX, COX6A1, DIO2, PPP1R15A, SRC, ZC3H15, NQO1, LRP10, COL4A6, LMO4, TBX3, OSGIN1, LRIF1, OPN3, DLG5, AKR1C1, HMOX1,
CDKN1A, ARL8B, INA, MMP10, SIK1, TSPAN13, EIF2AK3, RNF167, SOD1, AKR1B1, TCEAL9, GDF15, GNLY, SCGB2A2, HSPA8, TPST2, STC2, TENT5A, DNAJB9, HLA-DQA1, GPNMB, LBH, TXNRD1, CEACAM6, NELL2,
SCPEP1, HPSE, KRT14, PTK7, TALDO1, MEF2C, STOM, HSPA5, TMSB15A, TRIM29, SLCO1B3, NEFH, CCN5, MT1X, GSR, CLTB, CES1, TIMP4, JAK1, MCUB, DHRS2, CLTC, SRGN, BAG3, IFI30,
TCF7, LYPD3, OAT, SERPINH1, MLLT11, IDH1, FXYD5, CLEC2B, TUBA4A, SERPINB2, CCL5, MED13, ABHD4, USP18, GLDC, QPCT, CHI3L1, KLHDC10, G3BP1, BTG1, VCP, PRDX1, CYP4F11, SCGB1A1, GAL,
TXNL4B, BTG3, CD52, MCOLN1, UCHL1, GLA, CRK, TFAP2C, INSL4, RUNX3, SETD5, HSPA1A, UBB, GRN, ATP6AP1, HERPUD1, NEU1, ALOX15B, APOC1, PON3, HOPX, G6PD, KYNU, SPAG9, BLVRB,
ASNS, HBD, CYP4B1, TUBB2A, LRP4, KLRK1, SLC3A2, S100A9, SLC23A2, SQSTM1, CXADR, SPP1, JCHAIN, HSPH1, MT1F, TCL1A, CBR3, HSPA6, KRT23, HPGD

Down-regulated or lower (248):
LDB3, MPST, LDHB, INHBA, MB, LOXL1, IPO5, PLXNB2, TST, PXMP2, LAMC2, MEIS1, PLN, IL1R2, SGCE, CFH, ALDH6A1, LSM5, TNS1, CD302, ZHX2, DEPTOR, PPFIBP2, GREM1, FEZ2,
CAPN3, TNFRSF11B, MFAP5, TLR4, RGS5, OSBPL1A, MARCKS, EVI2A, MANSC1, PON2, DLC1, ASPA, LGALS3BP, MRPS2, CEBPD, SPARC, NT5E, SFRP1, PDE1A, IRS2, FOXN3, UCKL1, PAN2, LGALS4, PTPRD,
SCNN1A, HMGN3, WSB1, HSD11B2, SRI, GAS1, TES, ADD3, LAMA3, SAMSN1, B4GAT1, THAP11, PEX2, MYL6B, ARL6IP5, THBS1, NIPSNAP2, DPYD, COG2, CILP, ATP8A1, IGF2BP3, MSRB2, IPO13, MAGEA12,
DDAH1, CCN3, UBA7, GPA33, KCTD12, TMT1A, TFF3, LYPLA1, FARP1, CASD1, ERBB3, SORL1, DPM3, MAGEA3, MGP, SLC4A4, BGN, RAMP1, SULF1, TMEM176B, PACS2, FAM13A, LUM, IFRD2, SEPHS1,
ADAMTS1, MSLN, TMPRSS3, CRIP1, FIS1, TMEM176A, GRB14, COQ8A, PNMA2, PDZRN3, RGS4, AREG, CCNB2, LMNB1, TSPAN8, SPRY1, TNNC1, TOP2A, CD36, STUB1, SCEL, PPP3CA, NFKBIA, CADPS2, CLEC7A,
EFNA1, ROBO1, ZBTB18, VDAC1, RPS6KA2, SLC26A2, IVNS1ABP, CHN2, L1CAM, FHIT, C3, APOLD1, MUC16, IGFBP5, TSPAN4, CCP110, HMGB2, NREP, PEX11A, OXA1L, SNRNP25, DGLUCY, RRS1, ARPP19, PPP1R3C,
GUCY1A1, ZBED2, PRDX2, PAQR4, TMX4, DUT, TFPI2, NACC2, TOR1A, PCLAF, PDGFC, KDELR3, SDC4, CCN1, CCNE2, BANF1, THBS2, COL3A1, CDC20, ZSCAN18, EIF2D, TFF1, GATM, CRYL1, ZCCHC24,
ERAP2, NDN, TARBP1, MAGEA6, SOX11, HOXA10, DMD, RCAN2, CKB, DIP2C, MYO5C, AQP1, NGRN, TIMM9, EREG, TREM1, HOXC6, ARHGAP29, EXOSC4, TAPBPL, PPP1R9A, NR2F2, EGR1, PDZK1, LTBP1,
CXCL12, PEG10, CPVL, PLCB1, DMXL2, ELOVL1, PLAAT4, ANK2, PLLP, VCAN, CLIC5, NUAK1, RELB, GPD1L, CHEK2, ATXN1, VSNL1, MCM2, QKI, SERPINE2, MAN2C1, TNC, CDKN2A, GSTK1, FHL1,
ANP32A, IL1RAP, PDLIM3, MAL, SPRY2, MRPL15, PIGK, TXNIP, MAMLD1, EFNB2, RHOBTB3, ENPP2, THY1, NPY1R, IKBKE, TBC1D16, POSTN, PRRG1, G0S2, PLCL1, MST1, SVIL, FBN1
